# CPC019 HEPG2 6H-BRD-K69159985-10.0

Organism: Homo sapiens
Source: Enrichr library LINCS L1000 Chem Pert
Set type: genes differentially expressed after treatment with a drug or compound
Resource: https://clue.io/

Up-regulated or higher (88):
MSX1, IL12A, ARHGAP28, ADRA1A, CHM, ERG28, HSPA1L, NUP133, XPNPEP2, PUF60, ACAA2, HAVCR1, CSNK1A1, PIP4K2A, L1CAM, PTPN22, HSPA8, DNAJC6, HTR5A, OXA1L, LMX1B, EDA, FAH, MFNG, IER3IP1,
LILRB3, EAPP, ATP2B1, ARID4B, HUS1, HAX1, KDM5B, JUN, PPFIBP2, MEIS3P1, NPAS1, NPAS2, HNRNPA3, IFT81, HSPG2, PTGDR, CDC14A, IDH3B, KDM4A, ATP2A3, SMC3, TAF6, AP1S1, AKAP13, DYNLL1,
KIF2A, UBR7, TCF12, MTMR7, DTNA, LDB3, EMILIN1, LDB1, MTA2, PPIA, EI24, RADX, IGHM, ITIH4, WFDC8, IL22RA1, KDM4B, IGF1R, KLHL26, NRF1, IL16, NRXN2, ZNF329, NBR1, NEU2,
KCNMA1, ABCE1, HBB, ADAMTS8, COPZ1, ACSF2, PATJ, MAP2K2, CD47, B9D2, NCR3, ITGB5, LPCAT4

Down-regulated or lower (23):
ADCY2, ADGRB3, HCG4B, C2orf68, GATA3, MLLT11, ATP6V0C, DOCK6, C1orf115, PYGL, TPI1, ERLIN1, AOX1, APLNR, TCERG1, CD81, ALDOB, CUL4B, AKT3, C2, ZNF862, CUL5, ARHGAP25
